# GSE234637 1 V 0 CYTARABINE HUMAN

Organism: Homo sapiens
Source: Enrichr library RummaGEO DrugPerturbations 2025
Set type: genes differentially expressed after treatment with a drug or compound
Resource: https://rummageo.com/

Up-regulated or higher (1246):
AACS, AAGAB, AARS1, ABCA5, ABCB4, ABHD2, ABHD5, ABI3, ABL1, ACBD7, ACSF2, ADA2, ADAMTSL1, ADARB1, ADCK2, ADD2, ADD3, ADGRB2, ADGRG3, ADGRL1, ADIPOR1, ADORA2A, AFAP1, AFF4, AGAP1,
AGGF1, AGO3, AHCYL2, AHDC1, AIDA, AIG1, AK3, AKAP5, ALAD, ALDH1A1, ALDH3A2, ALDH7A1, ALG9, ALMS1, AMOTL1, ANK1, ANKEF1, ANKRD13A, ANKRD35, ANKRD63, ANKRD9, ANO2, ANO6, ANTXR1, ANXA6,
AP2A1, APBA1, APBB2, APCDD1, APOBEC3B, APOBEC3D, APOBEC3F, APOBEC3G, APOL1, APOL6, ARFGAP3, ARHGAP20, ARHGAP23, ARHGAP32, ARHGAP9, ARHGEF12, ARHGEF17, ARHGEF3, ARID5A, ARL2BP, ARL4C, ARL6IP5, ARMCX3, ARMCX6, ARPP21,
ARSA, ARSG, ASAP3, ASF1B, ATAD2, ATF3, ATF5, ATL3, ATOSA, ATOSB, ATP11B, ATP1B1, ATP2A3, ATP2B4, ATP6V1F, ATP8B2, ATP9A, ATRNL1, ATXN1, BACE1, BAIAP2L1, BASP1, BATF3, BBS2, BBX,
BCL7C, BEX2, BHLHE41, BICD1, BICDL1, BIN2, BLOC1S2, BMAL2, BMPR1A, BRAF, BRCA1, BRIP1, BRME1, BRPF3, BTG2, BTG3, C12orf42, C12orf75, C14orf132, C19orf38, C1orf115, C1orf198, C1orf226, C1orf54, C1R,
C22orf23, CA2, CA5B, CABLES2, CABYR, CACHD1, CACNB1, CACNB3, CADM4, CALHM2, CALHM5, CALU, CAMK2D, CAMK2G, CAPN5, CARMIL1, CARMIL2, CASKIN2, CASP7, CAV1, CBR3, CBX2, CBX4, CC2D1A, CCDC15,
CCDC171, CCDC24, CCDC81, CCDC85A, CCDC9, CCHCR1, CCL4, CCL5, CCM2L, CCNE1, CCNE2, CCNJL, CCNYL1, CCPG1, CCSER2, CD22, CD40, CD48, CD59, CD6, CD70, CD83, CD96, CD99L2, CDC42EP1,
CDC42EP4, CDC6, CDCA5, CDH24, CDK2, CDK20, CDK2AP1, CDK6, CDKN2C, CDKN2D, CDPF1, CEACAM1, CEACAM21, CEBPB, CEBPG, CECR2, CELF5, CELSR2, CEMIP2, CENPI, CENPM, CENPN, CENPU, CEP104, CEP120,
CEP131, CEP57, CEP57L1, CEP78, CEP85L, CERCAM, CERS3, CERS4, CERS6, CFAP20DC, CFAP77, CGN, CHAC1, CHAF1B, CHEK2, CHI3L2, CHRNB1, CHST11, CIB2, CKAP2L, CKAP4, CLASP1, CLCN5, CLEC9A, CLIP1,
CLMN, CLSPN, CLSTN1, CLU, CMC2, CMPK2, CMTM8, CNNM2, CNRIP1, CNTLN, COL1A1, COMMD4, CORO1A, CPHXL2, CPNE2, CPNE8, CRACD, CREB3L2, CRELD2, CROT, CRTAC1, CRTAP, CRY1, CSF2RB, CSGALNACT2,
CTAGE8, CTSG, CTTNBP2NL, CUX1, CYLD, CYP26B1, CYP2U1, CYSLTR2, CYSTM1, DAAM1, DACT1, DAPP1, DBNL, DCHS2, DCLK2, DCLRE1B, DDAH2, DDIT3, DEFB108B, DENND2D, DERL2, DHRS1, DHRS13, DLG1, DMRT2,
DMXL1, DNAJB2, DNAJB5, DNAJC17, DNAJC9, DNASE2, DNMBP, DNMT1, DNMT3B, DOCK1, DOCK10, DOCK11, DOCK2, DOCK8, DOCK9, DOK7, DONSON, DOP1A, DPCD, DPYD, DPYSL3, DRC8, DSN1, DSTN, DTNBP1,
DUSP12, DUSP4, DVL2, DYNC2H1, DYNC2I2, DYRK1A, DZIP1, E2F7, E2F8, ECE1, ECHDC3, ECM1, EDRF1, EFCAB7, EFR3B, EGLN1, EIF2AK2, ELAPOR2, ELK4, ELL2, ELL3, ELOVL2, ELOVL6, ELOVL7, EMILIN1,
ENKD1, ENO2, ENPP1, ENTREP1, EPAS1, EPB41L2, EPDR1, EPHA7, EPHB6, EPHX1, ERBIN, ERC1, ERCC6, ERFE, ERG28, ERMP1, ERN1, ERRFI1, ESRP1, ETNK2, ETV5, EVI5L, EXO1, EXO5, EXOC2,
EXOG, EXT2, EYA4, EZH2, FAM107B, FAM111A, FAM111B, FAM117B, FAM120AOS, FAM161A, FAM161B, FAM168A, FAM171A1, FAM171A2, FAM177A1, FAM184A, FAM229B, FAM53C, FANCG, FANCI, FAT4, FBN1, FBXL5, FBXO4, FBXO5,
FCRLA, FDXR, FECH, FERMT3, FGFBP2, FIG4, FIGNL1, FLNA, FMNL3, FMO4, FMOD, FN1, FN3KRP, FNBP1, FOXM1, FOXP4, FOXRED2, FRMD4B, FYN, FZD1, FZD7, FZD8, GABARAPL1, GABRG1, GALNT10,
GARRE1, GAS7, GBP1, GCC2, GCH1, GDAP1, GDF11, GFI1, GFPT1, GGT7, GINM1, GINS4, GKAP1, GLB1, GLDC, GLG1, GLI1, GLI3, GLO1, GM2A, GMPPB, GNAI1, GNB5, GNE, GNG4,
GNPDA1, GNPTAB, GOLGA2, GOLGA6L4, GOLGB1, GPC1, GPD2, GPR137, GPR137C, GPR157, GPR160, GPR161, GPRIN1, GPSM3, GPT2, GPX4, GRAMD1B, GRAMD1C, GREM1, GRHPR, GRK5, GSDME, GSN, GTPBP1, GZF1,
HAAO, HACD2, HACD3, HAGH, HAP1, HAPLN3, HBEGF, HDAC9, HEATR6, HERC5, HERPUD1, HES6, HEXIM1, HINT2, HIP1R, HIPK1, HIPK2, HIVEP2, HIVEP3, HLA-DMA, HLA-F, HLCS, HMG20A, HOMER2, HOOK2,
HOPX, HOXA10, HPS5, HPSE, HS3ST1, HSD17B4, HSH2D, HTR1F, HUNK, ICAM2, IFI16, IFI27L2, IFI44, IFI6, IFNAR2, IFT22, IFT25, IFT27, IFT43, IGF2R, IGFBP4, IGFBP6, IGFBP7, IGSF8, IL12RB1,
IL17RA, IL2RG, IL6ST, IL7R, ILDR2, INAFM2, ING4, INHBE, INKA2, INPP5F, INSR, INSRR, IPO9, IRF1, IRF6, IRF7, IRS1, IRX3, ISG20, ITGA2, ITGB1, ITGB3BP, ITGB7, ITPKA, ITPR1,
ITPR2, JAK1, JAKMIP2, JDP2, JOSD1, JUN, JUND, JUP, KANK2, KAT2B, KCNA3, KCNK12, KCNMA1, KCNMB1, KCNN4, KCNS3, KCTD17, KCTD7, KDM4A, KHDC1, KIAA0319L, KIF13A, KIF16B, KIF1B, KIF1C,
KIF21A, KIF21B, KIF24, KIFAP3, KIFBP, KIFC1, KIT, KLF13, KLF5, KLF8, KLHDC7B, KLHL22, KLHL23, KLHL42, KLHL5, KLK1, KRABD4, KSR1, LANCL1, LARP6, LCK, LDAF1, LGALS12, LGALS3BP, LGALS9,
LHFPL2, LIMCH1, LIMK2, LLGL1, LMCD1, LMF2, LNX1, LPGAT1, LPP, LPXN, LRIG1, LRP11, LRRC42, LRRC49, LRRK2, LRRN1, LSM14B, LSR, LTBP1, LTK, LY75-CD302, LY9, LZTS1, LZTS3, MACROD1,
MAD2L2, MAGEF1, MAP1LC3B, MAP3K2, MAP3K6, MAP3K9, MAP4K1, MAP4K2, MAPDA, MAPK13, MAPK7, MAPK9, MARCHF2, MARCHF8, MARK1, MAST2, MB21D2, MBD4, MBOAT2, MCAM, MCM8, MCU, MELK, MELTF, METAP1,
METAP2, METRN, MEX3D, MFAP3L, MFGE8, MFSD6, MGAT4A, MGAT5, MGME1, MICAL2, MICALL1, MICB, MICOS10-NBL1, MID2, MIER2, MIMS2, MIS12, MISP3, MKX, MLIP, MLLT11, MMD, MMP1, MNS1, MOAP1,
MOB3B, MOB3C, MORC4, MOSPD1, MOV10, MPC2, MPP3, MPZ, MS4A1, MSH2, MSH3, MTARC2, MTCL1, MTHFD2, MTRFR, MXRA7, MYBL2, MYH10, MYLK2, MYO10, MYO1D, MYO1G, MYOM1, MYORG, N4BP2,
N4BP3, NAP1L5, NATD1, NBPF10, NCAM1, NCAPG2, NCF1, NCF4, NCKAP1L, NCKAP5L, NCOA1, NCOA3, NCOA7, NCS1, NDC80, NDRG2, NECTIN1, NEDD4, NEDD9, NEMP1, NETO2, NEURL1B, NFIL3, NFKB2, NIBAN1,
NICN1, NIN, NIPA1, NKD1, NLGN2, NLRX1, NMT2, NOG, NPAT, NPC1, NPPC, NPY1R, NQO1, NRBP1, NRCAM, NRGN, NRSN2, NTAN1, NTRK1, NUCB2, NUDT8, NUP43, NUSAP1, NXN, OAS3,
OAT, OCEL1, OCIAD2, OCSTAMP, OGFRL1, OPTN, OR2A42, OR51M1, OSBPL5, OSBPL9, OTUD1, OXCT1, OXER1, PABIR3, PAG1, PANK2, PAQR4, PAQR7, PARD3, PARP14, PARP2, PARP9, PATJ, PBLD, PBX3,
PCBP4, PCDH12, PCNX2, PCYOX1L, PDE10A, PDE4DIP, PDK2, PDK3, PDLIM7, PDPR, PDXDC1, PDZD11, PEA15, PEAK1, PEG10, PELI1, PELI2, PER3, PHACTR2, PHACTR4, PHF13, PHF2, PHGDH, PHLPP1, PHTF1,
PIGX, PIK3R3, PINK1, PIP5K1B, PITPNM1, PKIG, PKMYT1, PKN1, PLAAT4, PLCB3, PLCG1, PLEKHA6, PLEKHH3, PLEKHM3, PLOD2, PLP2, PLPP6, PLSCR1, PLSCR3, PLSCR4, PLXNC1, PMM1, PNKD, PNPLA2, POGLUT3,
POGZ, POLA1, POLH, POLR1B, POMGNT2, POT1, POU2AF1, PPDPF, PPIC, PPIL3, PPP1R12A, PPP1R13B, PPP1R15A, PPP1R16B, PPP1R1C, PPP4R1, PRDM11, PRICKLE2, PRIM2, PRKAR2A, PRKX, PRMT2, PRR5L, PRSS36, PSAT1,
PSMC3IP, PSTPIP1, PTK7, PTP4A3, PTPDC1, PTPN14, PXDN, PXMP2, PXMP4, PYCR2, PYGO1, QNG1, RAB11FIP5, RAB27A, RAB28, RAB31, RAB5B, RAB9B, RABGAP1, RABGAP1L, RABIF, RAD51AP1, RAD51D, RAD54L, RALGPS1,
RAMACL, RANBP9, RASGEF1B, RASGRP1, RASSF8, RBBP8, RBM24, RC3H1, RC3H2, RCAN1, RCAN3, RDX, REC8, RECQL, REEP1, RELB, RELL1, RENBP, RETREG1, REXO5, RFTN1, RFXANK, RGPD2, RGS3, RHBDD2,
RHOB, RHOC, RIBC2, RIC1, RIMKLA, RIMS3, RIN3, RING1, RIPK3, RIPOR1, RIPOR2, RMC1, RNASEH2A, RND3, RNF103, RNF115, RNF121, RNF125, RNF144A, RNFT2, ROBO1, ROBO4, RPS6KA2, RRAGD, RRBP1,
RRM1, RRM2, RTKN2, RTN1, RTN3, RTN4RL1, RTN4RL2, RTTN, RUFY4, RUNX2, RUSC1, S100A1, S100A11, S1PR2, SAC3D1, SALL2, SAMD9L, SAMHD1, SASH1, SAXO6, SCD5, SCIMP, SCML4, SCN3A, SCPEP1,
SDK1, SEC16B, SECISBP2L, SEL1L, SELENON, SELENOW, SEMA4A, SENP1, SEPTIN8, SERPINB1, SERPINE2, SERTAD1, SESN2, SESN3, SETD2, SETX, SFXN2, SGK1, SH2D2A, SH2D3A, SH3BP4, SH3GL3, SH3GLB2, SH3PXD2A, SH3PXD2B,
SH3RF3, SHFL, SHISA4, SHMT1, SHROOM1, SHTN1, SIAH2, SIDT1, SIK2, SIPA1L2, SIRPA, SIRT2, SLAMF1, SLC10A3, SLC12A6, SLC12A8, SLC1A4, SLC20A1, SLC25A1, SLC25A25, SLC25A39, SLC25A40, SLC2A4RG, SLC30A4, SLC41A1,
SLC41A2, SLC43A2, SLC46A3, SLC4A8, SLC6A20, SLC6A9, SLC7A11, SLC7A3, SLC8A1, SLC8B1, SLC9A1, SLFN13, SLFN5, SMAD3, SMARCC2, SMC1B, SMIM13, SMIM14, SMIM29, SMOX, SMPD1, SMPDL3B, SMYD2, SNAP29, SNN,
SNPH, SNRNP48, SNRPN, SNX10, SNX20, SNX22, SNX29, SOBP, SORBS2, SORT1, SOX13, SPATA33, SPATA6, SPC25, SPHK1, SPNS3, SPTAN1, SRD5A3, SSH2, ST3GAL5, ST6GAL1, ST6GALNAC3, ST8SIA5, STARD4, STAT2,
STAT5A, STC2, STIL, STIM1, STIMATE, STK17A, STON1, STOX1, STS, STX12, STXBP1, SUPT3H, SUPT6H, SUSD1, SUSD6, SWAP70, SYCE2, SYNE2, SYNGR1, SYNJ2, SYT1, SYT12, SYT5, SYTL1, TACC1,
TANC1, TASOR, TBC1D16, TBC1D9, TBL1X, TBXAS1, TCAF1, TCF19, TCF7, TCFL5, TEAD1, TECPR2, TEDC1, TENM3, TENM4, TES, TESK2, TESPA1, TFDP2, TGFA, TGFBR2, TGOLN2, THAP6, THAP8, THRA,
TIAM1, TIFA, TIGD3, TJP2, TK1, TLCD5, TLE4, TLR10, TM6SF1, TMBIM6, TMCO1, TMED8, TMEM106C, TMEM107, TMEM14C, TMEM154, TMEM184B, TMEM221, TMEM237, TMEM245, TMEM41B, TMOD2, TMX4, TNFAIP1, TNFRSF21,
TNNT1, TOM1L1, TOP3A, TOPORS, TOR3A, TOX, TOX2, TP53BP1, TP53I3, TP53INP2, TPBG, TPMT, TPRG1L, TRAK2, TRAM2, TRANK1, TRAPPC6B, TREML2, TRIB2, TRIB3, TRIM14, TRIM26, TRIM36, TRIM37, TRIM38,
TRIM47, TRIM5, TRIM68, TRIM72, TRIM9, TRIOBP, TRPC1, TRPV5, TSC2, TSC22D3, TSPAN10, TSPAN33, TSPYL2, TSTD1, TTC28, TTC38, TTC8, TTF1, TTLL10, TTLL7, TTPAL, TUBA1A, TUBA4A, TULP3, TXNDC16,
TXNIP, TYMS, TYRO3, UBE2A, UBXN10, UCK1, UCP2, UGT3A2, ULBP1, UNC119B, UNC13D, UNC5B, USP37, USP48, USP49, UXT, VAMP3, VAT1, VAV3, VCL, VGLL3, VNN2, VPS35L, VPS45, VSIG10,
VWA1, VWA5A, WARS1, WASF3, WDR19, WDR47, WDR7, WDR76, WDTC1, WIPF1, WIPI1, WNT7B, WSB2, WWC3, XAF1, XIRP1, XKR9, XRCC1, XYLT1, YAP1, YPEL1, YPEL2, YPEL5, YWHAH, ZAP70,
ZBED3, ZBTB21, ZBTB7B, ZC3H11A, ZDBF2, ZDHHC18, ZEB1, ZFAND2B, ZFAND3, ZFP36L1, ZFP90, ZHX3, ZIK1, ZKSCAN2, ZNF112, ZNF181, ZNF217, ZNF362, ZNF367, ZNF385A, ZNF385C, ZNF391, ZNF426, ZNF436, ZNF445,
ZNF503, ZNF530, ZNF548, ZNF585A, ZNF585B, ZNF618, ZNF620, ZNF641, ZNF672, ZNF674, ZNF703, ZNF770, ZNF772, ZNF829, ZNF836, ZNF85, ZNF93, ZSWIM6, ZSWIM8, ZWINT, ZYG11B

Down-regulated or lower (1032):
NAA15 POLR2L BYSL FAM221A SLC39A14 MTHFD1L RCC2 RNPS1 RORB NIP7 AIF1L SRSF3 PSMD7 SF3B3 CENPF TCF7L1 RIDA TMPO ITPRIPL2 HSP90AB1 FAM78A GNL3L KTI12 CDCA2 MCRIP2
SIGLEC10 ANKRD27 FOXO1 OBI1 PUDP UBXN8 MYC PCDHB11 ATP8A2 PTOV1 ANKZF1 SON IRF8 UBE2O UFM1 PRRC2B UBAC2 KIF20B CLN8 SHOX2 TMTC4 VKORC1L1 COG3 CLDN15 ELP2
RASGRP2 HMMR STIP1 CNNM1 RBM26 HSPA9 KRABD3 ABHD4 BMS1 AZIN1 UQCR11 PHB2 DYRK1B NEK3 ARHGAP19 RSBN1L ESD LAMP1 NAA25 XPO7 MTAP VARS1 PCDHGC3 MMP14 COLEC12
ARFGAP2 NOP58 FMNL2 HTRA3 SLC39A10 DPAGT1 DYNLRB2 NOL8 CDC27 TTLL12 UBALD1 PSMD3 GMEB1 B4GALT2 ICE1 CDC16 PSME4 WDR77 SFSWAP ARHGAP17 POLR1G TOMM20 DBNDD1 PTK2B PATL2
ABLIM1 KBTBD6 DHX37 CCT3 KCNK3 ZNF106 AXIN1 DHX16 FBXL19 AJM1 GRPEL1 ITPR3 STX10 MLLT10 BANK1 TIMP2 LRRCC1 PANK3 SMIM30 DENND3 TRA2B CYRIB KDELR2 RHOBTB3 PA2G4
UBE2S CLEC1B SLC6A6 CORO1B UQCRFS1 RNASEH2B USPL1 DPH2 CCDC169 HOOK2 EIF4A1 CHRM2 IQCC NLGN4X SBNO1 TFAP4 ZNF706 PPIP5K2 REPIN1 FAM53B KLF3 PARP4 MINK1 CKAP5 COPS5
HEATR1 TXNDC5 WDR3 BTBD6 EIF5 PPAN-P2RY11 FLAD1 PRMT3 IPO4 RFX5 SLC25A32 RANGRF GFM1 ACIN1 GATM IMPDH1 MTRF1 MTARC1 HMGXB3 ATP5F1B SYNCRIP ZMYM2 NDC1 NOC2L PTTG1
RRS1 LAMP5 BLTP2 NUP58 PCID2 ZNF507 LSP1 MRPS5 CHERP SH3BP2 ZNF516 XPO5 PNPT1 SLC7A1 CYFIP1 RPS6KA1 ACTL6A PGAM5 RNASE1 MCM3AP SLC17A5 KNSTRN ACTG1 EBAG9 AKR1E2
MRPL3 MED4 BPNT2 DDX51 COPS7A BUB1 PRDX4 TRHDE RUMY3 DEPDC1 CHRAC1 SUPT20H ARID2 TACC3 TCEAL9 SLC19A2 CRYZ POM121 USP24 UPF3A CHKA ICOSLG RINL KIF22 SUGT1
NEK6 SETD1B PHF11 ACOD1 PYURF ARLN GTPBP4 ATPAF1 PCF11 HNRNPH1 NAF1 OAZ1 NHP2 PPP3CB RAG2 MRPL13 TRIP13 WRN GRK6 CCDC167 SUN2 SUPT4H1 NPR2 PEPD DNAJC2
FASTKD1 BST2 B3GNT2 SSBP4 SLC20A2 CCDC97 MAPK11 NME1 EXOSC4 PGLS KCTD9 CYBRD1 SDAD1 STING1 GLI4 TSPO PLXNA1 MRPS31 E2F5 MYCBP2 VAMP8 NSMF SCARB1 TOMM6 RAD21
IGLL5 PDE3A MIDN DLGAP5 GPSM2 SLC25A15 RRP12 EEF1AKMT4 SRRM1 PAN3 TRAP1 MRPL38 SCCPDH IRS2 PPP2R5C PWP2 ILF3 HMX3 PODXL FUT7 PAPOLA PDCD2L XRCC4 PARD6G SLC7A2
SPTBN1 RPE UNC93B1 MRPS26 DEAF1 CHCHD7 PSRC1 ATP11A KIF14 CCDC86 YTHDF3 RTL6 EIF4A2 TMEM208 TAF1D DIPK1B MTA1 ACSS1 CENPE ZNF518B ZFAND1 MRPL57 PWP1 CFAP97 SACS
NUP93 MCM7 PLPBP EEF2KMT DHX15 PMPCA SRSF7 AFDN DNAAF2 DHX9 MOGAT1 FOSL2 GJA3 FASN NUDCD1 PWWP2B LARS1 CNKSR1 CLIP2 XPO4 PPP1R10 FNTA IRAK2 NOL11 MYB
WDR12 PDE6G PGK1 TRIM27 FUNDC2 TAF7 SASH3 RNMT HMBS DNAJC5 LAIR1 PEX5 RTL8C LARP1 TRMT13 CDCA7 TRIM13 PPTC7 SNUPN NLN L3MBTL3 UCHL3 LTV1 ARFGEF1 SCD
PLCH1 SORD FUBP1 LAPTM4B HDAC7 TPD52L2 PLK1 ARID1B NSMAF B3GNT9 ADGRA2 MARS2 RUMY1 RHBDF2 MRPS34 TGFBRAP1 CIDEB FASTKD5 TAF1B PAK1IP1 CLN5 ZNF239 PTBP1 YBX3 DEF8
RBM25 DNAJB6 TUFM ENDOG COA7 POLR3E UHRF1 MCAT IARS2 BICRAL EXOC6B RSAD1 REEP3 CDCA8 EEIG2 PYCR3 DOK3 GALC PLRG1 FOXD4L1 FLT3 RHOQ IRAK1 PRSS57 RB1
MAGED4B UQCC3 TAF2 METTL1 MEF2D NELFB PARVG CCDC85B UBP1 WDR43 RPF2 MBNL1 ANAPC15 LRIG3 PRMT1 USP7 MLC1 SRSF2 CHCHD10 CCNJ POLG2 PPP2R3C ARL6IP1 LMO2 PNRC2
HNRNPH3 TIMM13 OTUD4 TXNRD2 CARNMT1 ELAC2 DDX39A FXYD2 CYB5D1 TEX10 TAPT1 PLD6 RNF44 PPM1L HSPA8 KAT8 DAZAP1 ABCC4 FGF9 AKAP11 SLC2A4 SLC7A5 KAZALD1 CHEK2 PPIF
SCAMP3 PSMD13 ZC3H10 BEX3 POLR3D RNF6 MLLT1 ADAP1 PABPN1 AHSA1 ATP5MC1 MTX1 CAMKK2 FDXACB1 LONRF1 IPO5 PUM3 CHORDC1 AGPAT5 SMAD9 MIURF PABPC4 VDAC1 UNC45B INTS8
ADAM9 NPR1 GPAT4 MRPL12 RCN3 NSUN2 FTSJ3 GFUS AKAP1 XPO1 ELOF1 MYO6 MKNK2 RPS26 GPALPP1 EMP1 SRMS LIN9 SREBF2 LILRA1 AEN COA4 C8orf33 IFRD2 TYW3
WNT10B TFDP1 POLR1D CLUH LYAR IRAG2 RRP1B BRIX1 ERLIN2 ISOC2 FOSL1 DCHS1 PDCD11 WDR36 RAP1GAP2 DUS3L TBC1D14 GLT8D1 POLR1A DNAJA3 GALNT2 ANKRD13B GNA15 NCAPH FSTL1
PRMT5 PMM2 PPARGC1B FCHSD1 MZT2B AK5 EIF3E C2orf68 GATC PDCD2 PTDSS1 RCC1 CCNB2 EXOSC5 DUS1L RBM28 WDR74 SRPK1 UBE2J1 LRPPRC AREL1 KLRF2 DDN DDX3X TKT
BORA PRAG1 NOP16 BACC1 IL21R HSPH1 RANGAP1 MRPS35 IKZF3 PIGF FBRSL1 PPRC1 SUCLA2 CHAMP1 NRF1 TOP2B SLC25A21 DHX30 TAB1 EIF2D MARCKS ATP13A2 MTERF3 UCK2 NUDT15
AURKA PIGY PRR11 GABBR2 CCT4 FASTKD4 RHEX RBMX GEMIN5 FDFT1 AIRIM MRM1 CSK USP36 CACTIN EPHX4 SRSF8 APBB1IP TFRC MMP17 SURF6 LAMTOR2 PTPN6 ERBB2 U2AF2
PPP1R14B UBE2C ABCE1 SART3 BAZ2B ICE2 BTK ATP5F1A PDPK1 TERF1 RABEPK CHN1 TRMT5 MRFAP1L1 CLEC14A SLC52A2 POLR3G KDM7A ZFHX3 PTPRC GIMAP4 PROM1 TLE3 ERICH1 FZR1
H2AX RBM12 TARDBP CSF1R LGALS8 POLR1B SHC1 CLVS1 DPH1 AIMP2 MRTO4 ADPRHL1 CDV3 LYL1 TRDMT1 CNDP2 GTF2F2 SLC12A7 PSPC1 CCT5 HSP90B1 PLXDC2 MTMR6 NTHL1 CLPTM1L
MTDH SLC7A8 MORF4L2 HMGB1 SGO2 NPLOC4 C1GALT1C1 PLA2G4A TUBGCP3 CDKN1B LIN28B CCNF LAS1L OTUB1 RPF1 ZHX2 RALGDS IMP4 PCIF1 KCNH8 ASPH PPP1R9B VIRMA H2BC12 UTP20
WEE1 CCNB1 CCAR2 APEX1 PUS1 COL4A5 MRRF PPIAL4G ECT2 WBP4 U2SURP CD9 SLC19A1 TCF7L2 CLPX SYMPK YWHAG GSDMD NUP98 SORBS3 CKS2 PKNOX1 FLG2 PIBF1 PRSS37
HGH1 EXOSC2 EBPL MFSD12 ANKLE1 ABR ACACA PPM1F PPP2R2A ANXA2 IMPA1 PRTFDC1 MCCC2 DCUN1D5 PRRC2A TLN1 CAMK1 CCND3 ITGB8 LDLR MGA PROB1 RB1CC1 PCCB SLC29A1
SLC35H1 NOP56 BLVRA MTA2 PSMC6 CLEC11A CD52 TUBA1C DHX33 FUT4 SNX5 CENPA CDC20 RCBTB2 LEPROTL1 GAS2L3 RFXAP PPP2R2D XBP1 WDR75 CCDC107 ZFP36L2 SLC30A1 RGS19 DUSP7
DNAJC3 VPS28 NUP88 CPSF1 VAT1L SPON2 SFPQ DLX1 PUF60 FAM43A TSLIG2 FAM91A1 DNAJA1 CTSB MIDEAS CABP7 ZNF326 URM1 PFAS RPP30 DPH6 DIS3 RPL7L1 TRMT61A NASP
ETS2 ESF1 EBNA1BP2 PIF1 NLE1 ISL2 PRPF3 TPCN1 INTS13 SDC2 ZNF74 RIOX2 MAGED4 MOB3A GEMIN4 CARM1 CNOT7 UTP25 EXOSC8 HSPA4L MRPL4 MDC1 CPEB2 ABCF2 KAT6B
ASPSCR1 MYO18A KPNA3 RBM14-RBM4 SEMA3G RIN1 BCOR GABRA4 CAMK2N1 METTL16 SQLE NOL7 TBL3 CCER2 CBFA2T3 CDKN3 DCAF13 MCL1 SFXN4 KCNAB2 UTP4 RASA3 IL6R SPRY2 COG2
TSC22D1 NPW CHD7 MAK16 C1QBP ZNF12 PSMA6 TOMM40 PLXNB2 PRPF8 HSPB7 ADSL METAP1 MCRIP1 ANAPC11 HSPA4 SOX7 PPP1CC RYK BAHCC1 GRK2 CTSZ DNAAF5 TPP2 RARS2
RAB37 RRP9 CCDC117 SRSF1 HNRNPDL EIF2B5 ARHGAP11A LBR PYCR1 PRPF38B EIF3B ADGRA3 SSB CUL4A EHD1 NDUFAB1 ARHGAP15 LTN1 SOAT1 SAPCD2 NCLN RTL3 MTIF2 NICOL1 PTCD3
SATB1 TWNK DKC1 SCRIB BOP1 RFC3 RUMY2 WDR46 INTS10 AFG2B OTUD6B MRPL15 PTCH1 HSPD1 NOP14 GTF3A SLCO4A1 MCM6 MTIF3 ASIC2 ZNF22 IKZF1 TOP2A NEIL2 LGALS1
BCL7A NIFK NOC3L M6PR CKAP2 HNRNPC FABP5 PDE7A RPL22L1 TRAF3IP2 ARHGEF7 NUS1 TAF5 ZNF124 SLC1A3 PUS7 EIF5AL1 ETF1 INTS6 ITGA4 SCAP MYBBP1A URB2 UTP15 RUMY4
ARMC6 TSR1 COQ3 ANGPT1 CCDC12 NOP2 UTP6 DIDO1 RUVBL1 ARGLU1 NUFIP1 ERCC5 RCL1 NLRP2 ENG HAUS6 ADAMTSL2 STAT6 TAGLN3 DNAJC11 TBC1D4 COX15 ARHGEF6 FGFR1 SLC17A9
SPAG9 MCOLN2 GCN1 ADGRE1 GNL3 PAX5 SLC5A6 TCERG1 NCKAP1 VPS36 QPRT SACK1D NOL6 ARRB2 KPNA2 GTF2E2 HSPE1 TXLNG ARHGAP12 FSCN1 UNC79 CEBPA RPIA CCDC25 RLN1
THOC2 TTC24 RBM3 NR2F6 DCAF12 KCTD12 CCT6A XRCC6 VHL G2E3 DDX56 NOLC1 PDS5B CCNI NUDT11 ANAPC1 TMEM74B CLN6 TM9SF2 ADISSP ZNF142 KIF20A AGPAT2 ZEB2 WASHC5
ZNF207 CERT1 RXRA GEMIN7 CSTPP1 LPCAT1 MED28

Study: GSE234637
